Organism: Homo sapiens
Source: Enrichr library Gene Perturbations from GEO
Set type: genes differentially expressed after knockdown, knockout, mutation or overexpression of the named gene
Resource: http://www.ncbi.nlm.nih.gov/geo/

Up-regulated or higher (276):
RP2, RAB3IP, IL7R, ABCA6, CD83, FHL3, ADIRF, DDX10, MZT1, SLC38A5, AP1B1, PTK2B, SERPINB1, DESI1, LMO3, TSEN34, TIMM17B, PCED1B, TLCD1, AASDHPPT, DNAJC10, TRIP10, FBXO6, MAP3K14, CDKN2A,
TTF2, CD38, DGKG, CD1C, CHST7, TSPAN17, SACM1L, TRAPPC4, NIBAN1, LEPROTL1, PFKFB3, APOL3, RUNDC1, C5orf15, CRYZ, GRN, NDUFB9, INPP1, GOPC, FSCN1, IFI27, NEK7, KCNN3, MICB, FAS,
SKAP2, CYB5R2, SUCNR1, CD48, SYTL3, SH3BP1, NCK2, NDUFAF2, ANKRD37, RAB29, UAP1, ZYX, CXCL8, GBP2, GALE, INKA2, MBOAT7, SMARCA2, GSX2, HEBP2, RHOG, CXCR5, HINT3, GBP1, EBI3,
SLC12A2, HAVCR2, CCDC102A, ID2, LRFN3, CMTM3, ARL6IP5, GSDMA, USB1, PCNX4, IFIT1, NAPA, NAPSB, SMIM3, ESAM, HLA-G, B4GALT4, TMBIM4, GNAI2, SDC4, MAPKAPK3, TNFRSF18, CCDC92, DIPK1A, ATP6V1A,
SLC8A3, SLC33A2, TLCD5, AQP9, ENPP2, DNAJB2, LACTB, MINDY3, S100A11, TBCB, GCNT2, JUND, RARA, NKG7, PIWIL4, ADGRE5, ZNF280C, RAB37, TNFSF13B, IFIT3, R3HDM4, ALCAM, CLIP3, PRRT3, PTMS,
LAG3, IL4I1, PLSCR1, TAPBP, CCL22, PLGRKT, NR4A3, RDH11, CKAP2, MINPP1, IFI35, PRKRA, WARS1, JADE3, SPG7, CCDC106, CDKN1B, S100A9, ILDR1, BHLHE40, CHI3L2, TNIP1, RAB33A, IFNA2, GCH1,
TPMT, FABP4, XCL1, USP42, HAPLN3, CXCL9, IDH1, CARM1, ZNF627, NRIP1, JUN, CETN3, BCL2L1, TNFRSF4, ICAM1, RRAGC, LGALS1, PPIC, ZNF746, RNF103, ZDHHC24, GRM8, PEA15, BIRC3, TNFRSF10B,
ZFP90, FSTL3, APOBEC3B, CD86, CD40, LSP1, TIMD4, CEP135, GNPDA1, SSTR2, TNFRSF9, SLC5A6, C1GALT1, DNPEP, TGIF1, BRI3, ISG20, NFE2L3, EHD4, EXTL2, PCK2, MTHFD2, G6PD, LGALS8, MVP,
LAMP3, FXYD2, ITM2C, CXCL10, RAB9A, PMAIP1, NEK3, BCAT1, CD69, JUNB, CAVIN3, FCER2, IL18R1, DLD, GTF2E2, BCL3, STAG1, IFITM3, PRDM1, CRYBG1, EHD1, DENND5A, CCR7, DYRK3, GLA,
ADGRG5, CFLAR, PLAAT2, IGFLR1, TSC22D2, ADAM8, TDRD7, STX4, MSRB1, TGM5, FGFR1OP2, CD226, UNC119, CASP7, RYK, BCOR, PTGS2, ACOT9, DIPK2A, TCN2, ME1, AP3M2, MGST1, SP140, GPR132,
RHOF, OTULIN, RAB31, SH2D3C, SOCS2, CLOCK, RHOH, XXYLT1, PARP12, IRF5, TIGAR, POMGNT1, CLPTM1L, TAGLN2, TNFAIP3, L3HYPDH, MLLT11, RIMS2, ANKRD46, RUFY3, INHBE, MREG, OPTN, PTGER4, PIK3IP1,
NINJ1

Down-regulated or lower (324):
ABHD6, ABLIM1, ABTB2, ACP5, ACTA2, ADGRG1, ADORA2B, AGMAT, AKAP19, ALDH2, ALDOA, ALDOC, AMOT, ANGPTL6, ANK1, AOC1, AP4B1, APOBEC3D, ARHGEF3, ARMH3, ATP1B1, ATP7A, B3GALNT1, BAMBI, BCAR3,
BCAS4, BHLHE41, BMP2, BTLA, C12orf57, C19orf48P, C1orf115, C21orf91, CA12, CA4, CAB39, CABLES1, CACNB4, CAMK1, CAMKK2, CAV1, CAVIN1, CCDC69, CCND3, CCR10, CCR6, CD2AP, CD320, CD9, CDK10,
CDT1, CDV3, CEACAM1, CENPM, CENPV, CEPT1, CETP, CHRNA5, CHRNB1, CLC, CLIC6, CMIP, CNKSR3, CNTNAP1, CRYM, CTSH, CXCR3, CXXC1, CYP1B1, DACT1, DANCR, DBNDD1, DDIT3, DDIT4, DDIT4L,
DEF8, DOCK11, DPYD, DRAM2, DRC4, DYRK2, E2F7, EBF1, EDN1, EFHC2, EMID1, EPHB1, F13A1, FAM117B, FAM81A, FAT1, FCMR, FCRL5, FCRLB, FEZ1, FGL2, FGR, FHL2, FJX1, FKBP5,
FLNB, FOCAD, FUCA1, FUT4, GADD45B, GALM, GAPT, GATM, GDF15, GFI1, GFOD1, GINS3, GNG8, GOLGA8B, GPAT3, GPCPD1, GPER1, GPI, GPR137B, GPX7, GRIA3, GSTP1, GZMH, HEY1, HIVEP3,
HLA-DPB1, HNRNPA3, HPCAL1, ID3, IER3, IL17RB, IL27RA, IMPA2, INF2, INKA1, IRAG2, IRAK2, IRF2BPL, ITGA4, ITGAE, ITPR2, KCND2, KIF3B, KLHDC3, KLK1, KLK4, KNTC1, LAMTOR4, LAX1, LGALS3,
LOC100130298, LOC285628, LPAR6, LPGAT1, LRRC1, LRRC31, LTB, LYPD6B, LYRM7, MAL, MAP4K1, MBD4, MCM2, MCM4, MCMDC2, METTL25, MFHAS1, MGAT4A, MIR155HG, MMP7, MPP1, MRPS6, MRTO4, MS4A7, MT1E,
MT1F, MT1X, MYH10, MYLIP, MYO5A, MYO9B, MYRIP, MZF1, NDRG1, NDRG4, NIBAN2, NINJ2, NPIPB5, NRP1, NT5E, ODAD3, P2RY11, PAPSS2, PAQR8, PARM1, PBX3, PDCD4, PDGFD, PECR, PFKFB4,
PHF19, PHPT1, PIGV, PILRA, PITPNM1, PLEKHH3, PLIN2, PLPP3, PLXDC2, PNMA1, POP5, PPARG, PRAG1, PRKCH, PSIP1, PTAFR, PTEN, PTGER2, PTPN12, PTPRE, PUDP, QPRT, RAB3C, RALB, RASA1,
RASSF1, RBPMS2, RCBTB2, RCC1, RESF1, RFC3, RFC5, RGL1, RGS16, RGS17, RHOB, RHOU, RIMKLA, RIPK2, RNF144A, RNF157, S100A4, S100A6, SAC3D1, SCARB1, SCIMP, SELL, SEPTIN3, SERINC2, SERPINA1,
SERPINB9, SERPINE2, SF3B5, SGK1, SHFL, SHLD1, SLAMF6, SLC1A4, SLC25A19, SLC27A3, SLC27A5, SLC35E3, SLC43A2, SLC7A6, SLCO4A1, SMAGP, SNHG1, SNHG17, SNHG9, SNORA12, SNORD13, SNRNP25, SNRPD3, SORL1, SOX9,
SP4, SPATS2L, SPN, SPTSSB, SSH2, ST3GAL5, STARD5, STEAP2, STRBP, STS, SUOX, SUPT4H1, TENT5C, TESK1, TESK2, TGM2, TIPE3, TK1, TLR10, TMEM158, TMEM41A, TMEM91, TMOD1, TNFRSF21, TNFSF9,
TNIK, TPST2, TRIM38, TRMT5, TUBG2, TXNIP, TYMSOS, UBASH3B, UBE2G1, UGCG, UQCC3, UQCRH, UQCRHL, VCL, VPREB3, WDR26, WDR4, WDR54, WNT10A, WNT11, ZMIZ1, ZNF148, ZNF395, ZNF503

Gene set: RAD21 KD human GSE50588 sample 2792
Study: GSE50588
